Organism: Homo sapiens
Source: CM4AI KOLF21J CRISPRi Gene Perturbation Atlas, Harmonizome

Up-regulated genes (232):
TMEM176A, PCDHAC1, SNORC, DNAAF19, UPP2, FKBPL, GPRC6A, LINGO4, APOBEC3G, WFDC10A, SLC38A6, ABTB3, GLUD2, OR56A1, EI24, PURB, HSF4, PPP1R35, TEX29, CHRNB3, F8A1, UCN, PCDHGA12, ACKR2, UTS2,
PNO1, IARS1, SPATA12, ESR2, NT5DC4, RS1, SLC2A7, ZNF324B, PCK2, CLEC7A, ERICH6B, SESTD1, ARL5C, TMEM191C, BFSP2, SLC4A1, ODAD1, ZBED5, CFAP45, RNASEH1, SAT1, UTS2B, GFI1, SMKR1, TBPL2,
CD177, CLUL1, CYP1A1, GCAT, B3GNT3, RFLNB, WDR81, VSTM1, LGALS2, C22orf31, NYX, TGM6, ANGPTL8, OR14A16, OAS3, DUSP6, TAS2R19, TMEM213, PCSK4, ALPK2, NR1I3, MYZAP, TLR2, ART1, PON3,
IRF8, ABCB11, C2CD4B, FOXL2NB, CABCOCO1, ADAM21, SIRPG, HCRTR1, SIX2, VTCN1, FAM187B, ASCL2, FAM186B, OR52P1, ITGAL, PRSS33, EXTL1, CA13, UBXN10, TPPP2, NCKAP1L, CCDC68, KIF2C, ALDH3B1, ANGPTL3,
YPEL5, MXRA5, RSPH6A, ACY3, CCDC121, BTNL2, ADRB2, GPR52, MEIKIN, UGT2B7, SAMD5, LOC124903233, UBE2Q2, SCFD2, KTI12, TUBB1, ANXA5, ANKRD60, KRT222, C21orf58, ZCCHC12, C2orf78, MYF5, SNX31, VDR,
RAPSN, SERPINB11, PSPN, HSP90B1, NOBOX, TMPRSS12, SEPTIN9, CACNG3, ATP5MGL, FCRL5, TRAF3, PLCZ1, FOXC1, ZNF621, GGTA1, PDK4, DRC1, IGFL2, CX3CL1, SPMIP9, DPH6, KLK6, CCR3, QPCT, VAV1,
POU2AF1, TCAF2, FOXP3, MPHOSPH6, SPDYC, DPP10, GUK1, AFG3L2, UPK2, GJC2, SLC22A7, SLC25A34, GPR37L1, RDH16, KCNE2, NELL1, CPNE5, ARHGAP40, CD53, HKDC1, EPCIP, NCS1, KATNBL1, IRX1, PROX1,
B3GAT2, TSGA13, TBC1D26, FBXO9, LOC107986837, TMEM59, GPRASP3, HYAL1, JAML, PEAK3, WDR93, ANO3, LRRC61, PMEPA1, HDAC4, SLX4, SLC17A8, ZNF347, C20orf202, KCNRG, CYP2C19, NPAP1, RNASE1, H4C14, RAX,
MTERF1, ABHD17C, DNAJA1, RASD1, LCN10, CA5A, ZNF436, ARGFX, DDN, MUC6, AADAT, CNOT6, OLAH, LPAR5, PRG2, CHADL, ICAM4, KCTD11, PSMG2, ATXN10, TTLL13, ZNF488, C4orf51, C11orf91, NFIX,
CELA1, MEPE, HIC1, AMPD3, SRARP, GOLGA8M, ENPP7

Silenced gene: RNF216
